Organism: Homo sapiens
Source: KEA3, L1000FWD kinase drug targets library
Content: genes that change under drugs that target the kinase (L1000)

Genes (452):
ABCB6, ABCC1, ABCD3, ACBD3, ACSL1, ACTN1, ACTR2, AEBP1, AGO3, AGR2, AKR1B10, AKR1C2, ALCAM, ALDH1A1, ALDH3A2, ANKRD10, ANKRD36B, ANXA1, ANXA3, APOA2, APOBEC3A, APOC2, APPBP2, ARG1, ARMCX2,
ARSL, ATF3, ATF5, ATP10D, ATP1A2, ATP2A3, ATP5MC3, ATP6V1D, ATXN7L3B, B4GALT1, BASP1, BHLHE41, BIK, BLNK, BPHL, BTK, C1R, C4BPA, CA12, CADM1, CAMP, CAPZA2, CASK, CAVIN2, CBX6,
CCL2, CCL22, CD163, CD164, CD24, CD38, CD47, CDA, CDC25A, CDC42, CDC42BPA, CDC42EP3, CDH6, CDKN2A, CEACAM6, CEACAM8, CELSR2, CES1, CFH, CHIC2, CHN1, CHN2, CHP2, CLEC2B, CLEC7A,
CLIC3, CLIC5, CLSTN1, CLU, CNPY2, COBL, COL1A1, COL1A2, COL4A3, COL5A1, COL8A2, CPA3, CPM, CRISP3, CRK, CSRP2, CST3, CTSF, CXCL14, CXCL8, CYFIP2, CYP4F3, DACH1, DCAF6, DCN,
DCT, DCTD, DDOST, DDX10, DDX17, DEFA4, DEFA5, DEFB1, DEGS1, DHRS3, DICER1, DKK1, DMD, DMTF1, DPY19L2P2, DTNA, ECD, ECI2, EDN1, EFS, EGLN3, EIF5, ELF3, ENPP1, EPCAM,
EPHA2, ERBB3, ESD, ETV1, EVI5, F13A1, F2RL1, F5, FBP1, FCRL2, FGFR3, FGG, FKBP9, FOLR1, FOS, FRZB, FSCN1, FSTL1, FXYD3, FXYD5, GALNT10, GALNT12, GAP43, GAS1, GDF15,
GET1, GK, GLO1, GLUL, GNB1, GNL3, GOLGA8A, GOLGA8H, GPX2, GPX3, GRB14, GREB1, GREM1, GRWD1, GSDMB, GTF2E2, GULP1, H2BC5, H3-3B, HACD3, HAT1, HBE1, HBS1L, HERC5, HEY1,
HGD, HGF, HHEX, HIPK1, HMGN1, HOOK2, HOPX, HOXC10, HP, HPGD, HSP90B1, HSPA1A, HTATIP2, IDH2, IFITM1, IFNGR1, IFRD1, IGF1R, IGFBP1, IGFBP3, IGFBP4, IGFBP7, IL13RA2, IL1R2, IL6ST,
IMPA1, ITM2A, JAM3, JCHAIN, KAT6B, KCNJ15, KCNJ2, KDM5A, KHNYN, KLF10, KLHL23, KMO, KRT14, KRT15, KRT18, KRT19, KRT20, KRT6A, KRT8, L1CAM, LAMA5, LDLR, LEPR, LGALS1, LGR5,
LIMCH1, LPAR1, LPAR2, LPL, LRP1, LRP8, LTB, LTF, LYPD1, MACROD1, MAFF, MAGEA12, MAGEA3, MAGEA6, MAGEH1, MAL, MAN2B1, MAOB, MAP2K5, MAP3K1, MARCKS, MBNL2, MDM2, MEF2C, MGAM,
MICB, MID1IP1, MIS18BP1, MITF, MKNK2, MLPH, MME, MNDA, MREG, MSH6, MSN, MSRB2, MTA1, MTF2, MUC1, MUC5B, MYO5C, NADK, NAGK, NAMPT, NDUFS8, NEFL, NES, NFATC1, NFE2L2,
NIPSNAP2, NNAT, NOTCH1, NPEPL1, NPR3, NPTX2, NPTXR, NPY1R, NQO1, NRN1, OXCT1, OXTR, P4HA1, PABPC4, PAM, PCCB, PCP4, PDGFD, PDLIM3, PFKL, PGK1, PHLDA2, PIK3R1, PIP, PKN2,
PLAT, PLCB1, PLEC, PLIN2, PLP1, PLPPR4, PNN, PPIB, PPP1CB, PRDX4, PRKAR1A, PRKCH, PRPF40A, PRSS21, PRUNE2, PSMD10, PTGDS, PWP2, RABEP2, RAC2, RAD51C, RAP1GAP, RASGRP1, RBM47, RBP1,
RBP4, RBPMS, RCN1, REPS2, REXO2, RGS1, RGS5, RHOB, RIPK4, RNASE1, RNF128, S100A12, S100A14, S100P, SCD, SCGB2A1, SCNN1A, SELL, SERPINA1, SERPINF1, SERPINI1, SF1, SFN, SFTPA2, SFTPB,
SFTPC, SH3TC1, SHTN1, SLC15A2, SLC16A6, SLC16A7, SLC25A13, SLC35G2, SLC38A1, SLC47A1, SLC6A14, SLCO1B3, SMC4, SOAT1, SOD2, SON, SORD, SOX11, SOX2, SPARC, SPDEF, SPEN, SPINT2, SPON1, SPON2,
SPR, SPTBN1, SPTLC2, SQLE, SRI, SRSF6, SSBP2, SSPN, SST, SSX2IP, ST3GAL6, ST6GALNAC2, STAG2, STAMBP, STEAP1, SUCLG2, SYK, SYNE2, SYNGR3, SYNM, SYT1, TACC3, TACSTD2, TBL1X, TCEAL2,
TCF7L2, TCN1, TFF1, TFPI, TFRC, TGFB1, TGFBI, TGFBR2, TGIF1, THBS1, TJP2, TKTL1, TLK2, TMED2, TMEM204, TMEM45A, TMEM47, TMOD1, TNFAIP8, TNFRSF21, TNFSF10, TOX3, TPD52L2, TPM2, TRD,
TRDV3, TRIM2, TSC2, TTC3, TUBA1A, TUBB2A, TUBB2B, TWIST1, U2AF1, UBE2G2, UGCG, UQCR11, UQCRC2, VAMP8, VIM, VKORC1, VRK2, WSCD1, XCL1, XK, YTHDF1, ZBTB35, ZC3H14, ZEB1, ZFP36L2,
ZIC1, ZNF185

Set: MAPK11.MAPK14 CPC014 ASC 24H:BRD-K82091397-001-01-4:10
